Organism: Mus musculus
Source: Enrichr library RNAseq Automatic GEO Signatures Mouse
Set type: genes differentially expressed between conditions of a GEO RNA-seq study

Up-regulated or higher (250):
Gm9923, Cd177, Tgm2, Gusb, Ifi209, Pirb, Hmga1b, Cbr3, Axl, Gns, Oas2, Slc6a9, Cp, Dusp14, Serpina3i, Phf11b, Serpina3c, Csf3, Mboat1, GM9817, Ms4a4d, 3110053B16Rik, Tnfaip2, Gbp10, Saa1,
Tspan4, Mars1, Tgtp2, Srd5a2, Gprc5b, Nsf, Gbp3, Serpina3k, Cxcl13, Saa3, Fhdc1, Qsox1, Mmp14, Gm11425, Gnal, Rab32, Serpina3n, Ptx3, Klf10, Slfn4, Ifi204, Casp12, Serping1, Mal, Igfbp3,
Olfml3, Ifi205, Fkbp5, Ckap4, C4b, Cables1, Slfn8, Sting1, Sdc3, Phf11d, Crispld2, Ms4a15, Ifi206, Serpina3m, Alpl, Gbp4, Ifit2, Plat, Igfbp5, Il18bp, Fcgr1, Asns, Lrp3, Rrm2, Fam43a,
Pdk4, Gtse1, Gm43302, Rab30, Cyp2d37-ps, B3galt5, Zbp1, Duoxa2, Kbtbd13, Phgdh, Fpr2, Pla2g5, Spata7, Selp, Jdp2, Ctps1, Nphp1, Ly6g, Ctla2b, Serpine1, C3, Duox2, Ifi211, Mapt, Acod1,
Cfap418, Foxc1, Ache, Ifit3, Ackr3, Sptssb, Ighv1-75, Ankrd22, Slc6a14, Pdpn, Tgtp1, Gm12250, Unc93a, Serpina3f, Acot2, Ica1, Vill, Slco3a1, Gm12251, Card14, Ighv6-6, Glul, Slc23a4, Bora, Lypd3,
Steap4, Ret, Arl6, Hsd11b1, Icam1, Ifit3b, Zdhhc13, Anxa1, Usp18, Gsta3, Ltf, Tlr1, Itga7, Ccl2, Chi3l1, Slc43a3, Ly6a, Slc16a6, Aoah, Clca3a1, Pir, Mmp3, Lrg1, Gm14137, Fut2,
Anxa3, Zc3h12a, Tlr2, Adh6a, Cyp11b2, Cyp7b1, Lilrb4a, Gbp2, Psg25, Ccdc198, Fgf15, Apobec1, Mthfd2, AI607873, Marco, Psg18, Fem1al, Itih3, Cars1, H2-M3, Ism1, C1ra, Shroom1, Gpcpd1, Ildr1,
Gml2, Stard5, Slc30a10, Iigp1, Gbp6, Scarb2, 6430548M08Rik, Plin5, Psph, G6pc1, Cd38, Kctd14, Xaf1, Hp, Fen1, Chrd, Hoga1, Lep, Tm4sf1, Trmt6, Ifitm1, Slc20a1, Itga5, Tcim, A4galt,
Igkv4-55, H6pd, Slc7a5, Acacb, Slc30a1, Mmp10, Gjb2, Aloxe3, Slc2a5, Ms4a6d, Hmgcs2, Kcnj8, Plekhs1, Chac1, Pla1a, Slc10a6, Dmbt1, Osr1, Slc6a3, Acox2, Irgm1, Ifi44, Siglece, Meltf, Anxa8,
Cck, Bex4, Mlkl, Saa2, Gbp9, Lcn2, Cxcl9, Myot, Gml, Ecscr, S100a9, Rsad2, Gm6139, Kcne4, Psat1, Reg3b, Hk3, Hsp25-ps1, Rab34, Reg3g, Akr1b8, Chst4, Dcn, Aim2, Pfkfb3

Down-regulated or lower (250):
Magee2, Bank1, Bche, Or2m13, Evpl, Cyp2j9, Ca3, Cyp2b10, Atf3, Alpi, Pbld2, Oplah, Bpnt1, Dclk3, Snph, Casq2, Faah, Mnx1, Ckm, Rragd, Cyp2c23, Cndp1, Tspan5, Igsf9, Pcsk9,
Kif27, Ano6, Ugt2b5, Slc47a1, Acad11, Cyp4f14, Siral2, Ighv1-15, Akp3, Edn1, Nek6, Igkv8-24, Tm4sf4, Ky, E2f3, Ugt2b34, Iglv1, Abcc5, Cyp2c68, Ccng2, Mylk, Bcl6, Gpd1l, Xpnpep2, Nab2,
Gpr17, Rab11fip4, Ang4, Ido1, Ddc, 2010010A06Rik, H2bc4, Maoa, Hspa1b, Igkv9-124, Apol7c, Enpp7, Cyp4a10, Ace, Plpp1, Slc5a4a, Ighv1-64, Tram2, Tmem94, Otop2, Gsdmc4, Ces1c, Stk10, Tinag, Slc6a20a,
Hsd3b3, Creb3l2, Lrat, Igkv12-44, Tmem236, Dnhd1, Igf2, Plb1, Prxl2a, Mptx2, Gltpd2, Sypl2, Chp2, Rdh7, Tmem144, Ash2l, Aqp1, Igkv4-57, Plbd1, Palld, Slc5a11, Slc28a1, Ogdh, Slc26a11, Synj2bp,
Hexb, Mgat3, Plek2, Ctdspl, Ighj4, Sdc1, Alppl2, Slc3a1, Hes2, Nr1i3, Npl, Treh, Mycl, Maob, Cubn, Clca4a, Grin2a, Gata4, Gsdmc3, Ces1d, Edn3, BC089597, Gsdmc2, Cyp4b1, Xcl1,
Kctd21, Lfng, Pnliprp2, Bcorl1, Pdlim3, Neurog3, Nat8f4, Akr1c14, Klkb1, Cyp3a25, Ugt2b36, Svip, Dab1, Slc34a3, Acsm5, Fam151a, Ugt2a3, Mme, Gm6034, Enpp3, Jchain, Hsd17b6, Igkv4-59, Uap1, Papss2,
Shisa2, Pmp22, Slc5a6, Aacs, Inmt, Slc13a1, Proz, Lpar3, C6, Sh3bp5, Aadac, Ces1e, Cdh20, Castor2, Itpkc, Igkv1-110, Hao2, Cyp2c66, Smad6, Ighv1-82, Aqp3, Cyp2e1, Pomk, Sparcl1, Slc60a2-ps1,
Ano7, Abcb1a, Cat, Slc22a3, Slc23a1, Aoc1, Hr, Itln1, Cd22, Arg2, Insrr, Glyctk, Lrrc3, Depdc7, Siae, Trim38, Sord, Igkv8-27, Mylk3, Cyp2j6, Kcnj13, Cachd1, Susd2, Ighv1-78, Cyp4f40,
Aldh4a1, Igkv6-20, Slc4a5, Cyp2c65, Galr2, Fbln5, Ogn, Cyp2d26, Ikbke, Cth, 2010106E10Rik, Abcc6, Tmem25, Lap3, Plk5, Slc24a3, Ppp1r10, Cd83, Tmem117, Mpp4, Scin, Adgrd1, Igkv1-117, L2hgdh, 1600014C10Rik,
Dusp6, Cyp3a11, Hgsnat, Fos, Spry3, Plcg2, Sardh, Ppm1j, Btnl1, Ces2a, Cytl1, Otc, Mroh7, Agmo, Mical2, Cmpk2, Spsb4, Xlr3b, Slc5a4b, Btg2, Cyp2c55, Lrrc66, Lct, Ighj1, Asb2

Set: Based Small Intestine Lipopolysaccharide GSE97371 1
Study: GSE97371
